LJP005 MCF7 3H-CGP-60474-10
Homo sapiens, Enrichr library LINCS L1000 Chem Pert

Set type: genes differentially expressed after treatment with a drug or compound
Resource: https://clue.io/

Up-regulated or higher (69):
- ACADM (acyl-CoA dehydrogenase medium chain)
- ALDH5A1 (aldehyde dehydrogenase 5 family member A1)
- APOD (apolipoprotein D)
- ATP6AP2 (ATPase H+ transporting accessory protein 2)
- BBLN (bublin coiled coil protein)
- BTN3A2 (butyrophilin subfamily 3 member A2)
- CALR (calreticulin)
- CBR3 (carbonyl reductase 3)
- CD81 (CD81 molecule)
- CDH1 (cadherin 1)
- CDH3 (cadherin 3)
- CFD (complement factor D)
- COL10A1 (collagen type X alpha 1 chain)
- COL9A3 (collagen type IX alpha 3 chain)
- CSTA (cystatin A)
- DHCR24 (24-dehydrocholesterol reductase)
- DHRS2 (dehydrogenase/reductase 2)
- DPYSL3 (dihydropyrimidinase like 3)
- F8 (coagulation factor VIII)
- FAM50A (family with sequence similarity 50 member A)
- G6PD (glucose-6-phosphate dehydrogenase)
- GSTP1 (glutathione S-transferase pi 1)
- HAL (histidine ammonia-lyase)
- HLA-B (major histocompatibility complex, class I, B)
- HLA-DQA1 (major histocompatibility complex, class II, DQ alpha 1)
- HOOK2 (hook microtubule tethering protein 2)
- HPGD (15-hydroxyprostaglandin dehydrogenase)
- HSD17B4 (hydroxysteroid 17-beta dehydrogenase 4)
- HSDL2 (hydroxysteroid dehydrogenase like 2)
- IGFBP7 (insulin like growth factor binding protein 7)
- LAGE3 (L antigen family member 3)
- LAPTM4B (lysosomal protein transmembrane 4 beta)
- LEPR (leptin receptor)
- LGMN (legumain)
- LPL (lipoprotein lipase)
- LTA4H (leukotriene A4 hydrolase)
- MAGEA3 (MAGE family member A3)
- MAGEA6 (MAGE family member A6)
- MAOA (monoamine oxidase A)
- MAP1B (microtubule associated protein 1B)
- MAP4K4 (mitogen-activated protein kinase kinase kinase kinase 4)
- MLLT11 (MLLT11 transcription factor 7 cofactor)
- NQO1 (NAD(P)H quinone dehydrogenase 1)
- NREP (neuronal regeneration related protein)
- PAN2 (poly(A) specific ribonuclease subunit PAN2)
- PFKM (phosphofructokinase, muscle)
- PHKB (phosphorylase kinase regulatory subunit beta)
- PLS3 (plastin 3)
- PRKAR2B (protein kinase cAMP-dependent type II regulatory subunit beta)
- RUBCNL (rubicon like autophagy enhancer)
- S100A7 (S100 calcium binding protein A7)
- SAT1 (spermidine/spermine N1-acetyltransferase 1)
- SEL1L3 (SEL1L family member 3)
- SERPINE2 (serpin family E member 2)
- SFTPB (surfactant protein B)
- SKIC2 (SKI2 subunit of superkiller complex)
- SLC1A4 (solute carrier family 1 member 4)
- SLC25A37 (solute carrier family 25 member 37)
- SNCA (synuclein alpha)
- SORD (sorbitol dehydrogenase)
- SPARC (secreted protein acidic and cysteine rich)
- SRPX (sushi repeat containing protein X-linked)
- STXBP2 (syntaxin binding protein 2)
- TMBIM6 (transmembrane BAX inhibitor motif containing 6)
- TNFAIP2 (TNF alpha induced protein 2)
- TSPAN4 (tetraspanin 4)
- TSPAN7 (tetraspanin 7)
- VAT1 (vesicle amine transport 1)
- VIM (vimentin)

Down-regulated or lower (107):
IER3, NFKBIA, MTSS1, GABRP, CALB1, TSC22D2, CA2, PER2, NOL11, ZFP36, HSPA13, GEM, EGR2, SLC7A1, CA12, EIF5, SOX4, SERTAD2, GNLY, SUV39H1, KLHL9, GABPB1, JADE2, TIPARP, CREBBP,
ADM, SOCS1, CX3CR1, NRIP1, CDC25A, TBX3, TBP, ADRB2, TIMM9, QKI, SOX9, RGCC, RHOB, BAMBI, DUSP4, RNF138, GATA3, CCN2, RND3, TLK2, NFIL3, CAMK2N1, TF, SPP1, TRPS1,
MAFF, FZD7, NET1, BAG5, ASF1A, PIK3R1, SCAF8, CEBPA, UBQLN2, RANBP6, SERPINB9, DNAJB1, DUSP5, MMP7, IER5, ZNF217, NEDD9, SNAI2, ID2, MCL1, MAT2A, RRS1, CXCR4, MYC, BAG3,
TLE4, MUC2, TSKU, RPP38, PNN, TGFBR3, DDIT4, DENND1B, DKK1, TFAP2C, MED13, WEE1, NGDN, SMAD7, MYBL1, SLC38A2, JUNB, AURKA, XBP1, CITED2, SGK1, SNRK, CDCA4, OBI1, SLC38A1,
TASOR2, APPBP2, KRT23, UGDH, USP1, HSPH1, ZFP36L2
